Organism: Homo sapiens
Source: Enrichr library LINCS L1000 Chem Pert
Set type: genes differentially expressed after treatment with a drug or compound
Resource: https://clue.io/

Up-regulated or higher (78):
SORBS3, LAP3, EDA, CCHCR1, ATP6V0E1, CCDC59, KCTD5, ADA, RRN3, CCDC85B, PPIA, CD33, CYP1A2, ATXN10, ATF4, ANP32A, CDK13, ADH5, ELOC, MISP, ARFIP1, HK1, DCAF6, BUB1, CCR9,
CADM4, GINS2, AHCYL2, DPH2, ARHGAP25, AGA, CACNG5, ABCD3, ZNF451, PC, GHITM, VPS26C, CD58, COPZ2, BCAP29, CCKBR, TIPARP, TRIM13, GLP2R, RASGRF1, HADHB, USP14, CACNG4, CYTH1, NPHP4,
SLC5A6, PPFIBP2, ING1, ARHGAP33, SMYD3, NOL3, APOBEC3A, CCDC25, LGI1, ADRA2A, CETN2, APOE, ZNF816, HBB, AURKA, TATDN2, BTBD2, C11orf71, PRCP, BLK, CD47, ZNF813, ARID5B, GUCY1B1, ADRA2B,
CUL5, GHRHR, ATP2B1

Down-regulated or lower (73):
ABCA5, ABCA6, ABHD6, AKT1, ANKRD12, ANKRD49, APRT, AQP1, ATP2A3, ATP2C1, ATP5F1D, ATP6V1C1, BICD2, BRD3OS, C2CD2, C6orf62, CAD, CALU, CALY, CAPG, CARMIL1, CD7, CDHR1, CDK16, CDKN2D,
CDT1, CLINT1, CMAS, COX7A2, EED, ERLIN1, F7, FAM149A, GABBR1, GABRP, GAPDH, GDPD5, GYG2, HDC, HSPG2, HUS1, IDUA, IGF1R, IGLV6-57, IPO7, JPT2, KCNS3, KIF22, LAMB4, LCOR,
LDLRAP1, MARS1, MFNG, MVB12B, NR2E3, NRG1, PROS1, PRPF18, PVALB, PVR, SEC63, SERPINA6, SH3BP5, SYNRG, TG, ULK2, XPNPEP2, ZNF783, ZNF787, ZNF79, ZNHIT2, ZNHIT3, ZNHIT6

Set: CPC011 A549 24H-tropisetron hcl-10.0
